Gene set: SDHD
Species: Homo sapiens
Database: Harmonizome dataset CM4AI KOLF21J CRISPRi Gene Perturbation Atlas
Description: succinate dehydrogenase complex, subunit D, integral membrane protein. This gene encodes a member of complex II of the respiratory chain, which is responsible for the oxidation of succinate. The encoded protein is one of two integral membrane proteins anchoring the complex to the matrix side of the mitochondrial inner membrane. Mutations in this gene are associated with the formation of tumors, including hereditary paraganglioma. Transmission of disease occurs almost exclusively through the paternal allele, suggesting that this locus may be maternally imprinted. There are pseudogenes for this gene on chromosomes 1, 2, 3, 7, and 18. Alternative splicing results in multiple transcript variants. [provided by RefSeq, Feb 2013] (NCBI Entrez Gene Database, 6392)
Set type: gene perturbation
Association: gene-gene perturbation associations by differential expression of gene A following perturbation of gene B
Measurement: gene expression by RNA-seq

Increased expression (320):
OVGP1, HES3, DPEP1, TOMM20L, IL5RA, RNF166, SH2D6, NME8, OR2AG2, PAX9, SLC16A6, CSMD3, OPRL1, CROT, PKP1, MBLAC1, NOXO1, PLVAP, SRL, FER1L6, TMPRSS11D, ELF4, INHBC, PDE6C, SLC6A3,
PROKR1, BTN1A1, CABP4, BTC, PCDHB4, GYPE, ADAD2, FBLN7, MMP21, DIO1, THSD1, AIPL1, SPACA3, FAM181B, RAMP3, EMCN, FGF4, PRSS22, CYSRT1, CYGB, HACL1, FOXJ1, S100A1, DRGX, BIRC3,
RGL4, ADAMTSL2, GADL1, PTGER3, ZNF556, HCST, TNS4, ZNF324B, CRH, CBY3, MAGED4, SYCE3, LOXL4, AGA-DT, PNLIPRP1, MGAM, FIMP1, C9orf43, FOXN4, TAF9B, TBC1D3L, SLC2A5, APOBEC3H, MYZAP, C1QTNF9B,
PROX2, ACSL5, CYP21A2, LAT, MCHR1, TMT1B, CCDC194, RAMACL, CFAP299, INSYN2B, CABCOCO1, LORICRIN, SMIM36, GMCL2, CFAP65, IRAG2, DDC, GBP6, ASB9, WNT16, DLK2, UROC1, AXDND1, AMBP, ERVFRD-1,
PPIAP39, IRF5, LGALS7B, PCDHB10, DMP1, COX7A1, GRXCR1, TAS2R31, FAM153A, CXCL14, TACSTD2, CDK3, GDF9, GPR83, RBM46, CLEC17A, C7orf57, NR0B1, S100P, PIWIL3, FAM186B, TBX4, ARHGEF38, SLC45A2, AWAT2,
LTC4S, CD101, OR13A1, BTNL9, WFDC6, ADAM7, KCNF1, TNNI3K, SH2D4B, CBX8, ALDH3B2, HSD17B8, SNX31, SMR3B, CCDC27, BTNL8, SPANXC, ADGRA1, KIF4B, PRSS57, CIDEA, ZNF366, EBF3, FNDC1, ARHGAP27,
BRDT, SMKR1, RAD21L1, RGS11, GPR12, TMEM139, VWA3B, INCA1, CTSS, MYADML2, TSPAN16, C11orf42, SMPD3, STRC, MZB1, CFP, CFB, CFH, UPK2, TP63, GDPD4, PIP, IL11, CHI3L2, RGCC,
GRIN3B, FBXO47, KLK4, CHRNA6, UTS2B, SERPINI2, ITGB2, SLC17A8, EPHA5, ART4, CSF3R, SUN3, HORMAD1, CCNI2, GPBAR1, AOC3, ADAM29, DCAF8L2, ADGRF1, PADI3, ZPLD1, GH2, PXT1, ALLC, ADM5,
SLC28A1, ALOX15B, SLC24A5, KIAA0825, KIF19, SYTL5, AGBL4, LAG3, SORCS2, MDM2, ARID5A, CCDC7, TLCD2, NAGS, AP1G1, MRPL44, KLK13, ST6GALNAC5, LCA5, DHCR7, TACC2, KCNQ2, TRIP13, STAM, SLTM,
GCNT4, BIN1, C11orf71, MROH5, ZFAND2B, VAMP1, NID2, PPAT, IPO9, ST6GALNAC3, GLI4, SF3B4, NXN, RPL19, ANP32A, PPP1R3C, MLLT1, ATF4, SNX29, ICAM1, CDC45, AMIGO1, SORBS2, ZC3H12C, ASAP1,
STK4, GORAB, SC5D, MRRF, MAN2B2, RAB11FIP2, CDRT4, NDUFB9, CAMK4, TMEM68, TTC9, B3GALT1, SLC35E4, CADM4, CPOX, LPL, CCDC93, GNL3L, DNAJB5, HOOK1, NTN1, SH3RF1, ZNF547, HAAO, TIGD6,
PCP4, FOXP2, CPT1B, RENBP, LRRC75B, PKD1L1, CHRNB4, TRIM47, USP32, RBM44, BMP1, ZNF879, EMILIN2, ICOSLG, LURAP1, EIF3H, SYCE2, GRIP1, MARVELD2, DAAM1, MGAT5, IGSF11, TOMM20, FBH1, SNTB1,
ANKAR, CLDN10, ABI2, UBXN8, LMNB2, FIGNL1, DNAJC24, DYRK1B, STK39, WASF3, FER1L5, PATL1, GJB7, HPRT1, ZNF384, XRCC2, SCAI, DAP3, FLYWCH2, TMEM97

Decreased expression (146):
ITGA5 TIMM8B KCTD20 HIGD1B DOCK8 TMEM150A ANO1 TMEM126A ENOX1 MSL3 C15orf40 DORIP1 POGLUT1 BGLAP SLC9C2 FBLN5 TSSK6 CYP26A1 AURKC TNFSF9 PFKFB1 CLEC2L CBR3 SPDYE2B DENND6B
TICAM1 AKAP6 DPF3 ZNF597 PCDHGA9 CLDN15 SIM1 KIF5A PPM1M RGS22 PRR19 TBX6 HSPB6 OR2A12 LDHAL6A GAPDHS SERTAD1 WDR31 SCN4B PRB3 ITPRID1 ITLN2 ETNPPL PLA2G4B RUFY4
SHOX ELN G0S2 CCDC183 TIMM10B LIPG ZFAND4 EYA1 CYB5R5 C12orf76 GREB1L TCF7L2 ARV1 CRB2 FOXJ2 FAM131B WFIKKN1 GPX3 GSTCD CSRP1 HCN3 MOK ZNF319 EXOC3L2 LEPR
LRP6 ZNF783 NLGN2 TUSC3 CPLX2 TMEM186 SBNO2 TUT4 HGH1 PARN TNFRSF12A NABP1 ADGRB1 ZBTB22 SOCS1 CHRM2 ZNF283 PLSCR4 CCDC86 SLC17A5 NUDT13 EEF1G NINJ2 TMEM165 TEAD4
ZP3 STK32A SRPRB ZNF592 NFE2L2 ASAH1 MORF4L1 GRPR ZFYVE26 HCFC2 ELOVL4 CACNG6 GMPPB RRAGB STX1A SMC2 CATSPERE HES1 AMT BICC1 ABAT FAM193A GTSE1 SLC33A1 REV3L
MRPS30 UBALD1 SLC12A4 CHN2 CENPH ARHGEF5 GRINA SPIN1 RBMXL1 HS3ST3A1 USP27X ZNF282 CLINT1 MND1 ETV5 PRAF2 CCDC85A JPH1 SBSPON RAP1GAP WDR35
